Set: Trinucleotide strs promoter core scale, PMC5887250 (Table1)
Species: Homo sapiens
Database: Enrichr library Table Mining of CRISPR Studies
Study: PMC5887250
Set type: hits from tables of published CRISPR screens

Genes (50):
- WRNIP1 (WRN helicase interacting protein 1)
- KRT10-AS1 (KRT10 antisense RNA 1)
- ZSCAN30 (zinc finger and SCAN domain containing 30)
- NPAS1 (neuronal PAS domain protein 1)
- CDH4 (cadherin 4)
- TNNC2 (troponin C2, fast skeletal type)
- KBTBD12 (kelch repeat and BTB domain containing 12)
- CYP4A11 (cytochrome P450 family 4 subfamily A member 11)
- LCOR (ligand dependent nuclear receptor corepressor)
- WRN (WRN RecQ like helicase)
- TPTE (transmembrane phosphatase with tensin homology)
- LCE2B (late cornified envelope 2B)
- AMY1C (amylase alpha 1C)
- PABPC1L2B (poly(A) binding protein cytoplasmic 1 like 2B)
- POPDC1 (popeye domain cAMP effector 1)
- VNN2 (vanin 2)
- YWHAH-AS1 (YWHAH antisense RNA 1)
- C3AR1 (complement C3a receptor 1)
- LACTBL1 (lactamase beta like 1)
- KTN1 (kinectin 1)
- SERPINB9 (serpin family B member 9)
- GRIN2D (glutamate ionotropic receptor NMDA type subunit 2D)
- ADCY6 (adenylate cyclase 6)
- APBB1 (amyloid beta precursor protein binding family B member 1)
- SUMF1 (sulfatase modifying factor 1)
- OR4X1 (olfactory receptor family 4 subfamily X member 1)
- ZDHHC21 (zDHHC palmitoyltransferase 21)
- SIGLEC7 (sialic acid binding Ig like lectin 7)
- GSDMB (gasdermin B)
- SNHG28 (small nucleolar RNA host gene 28)
- TEX12 (testis expressed 12)
- CRACD (capping protein inhibiting regulator of actin dynamics)
- CNTNAP2 (contactin associated protein 2)
- PRSS1 (serine protease 1)
- RNF215 (ring finger protein 215)
- STUB1 (STIP1 homology and U-box containing protein 1)
- MPRIP (myosin phosphatase Rho interacting protein)
- CIAPIN1 (cytokine induced apoptosis inhibitor 1)
- RGPD6 (RANBP2 like and GRIP domain containing 6)
- UAP1 (UDP-N-acetylglucosamine pyrophosphorylase 1)
- TRIM39 (tripartite motif containing 39)
- BRINP2 (BMP/retinoic acid inducible neural specific 2)
- RIGI (RNA sensor RIG-I)
- R3HDM2 (R3H domain containing 2)
- ECSCR (endothelial cell surface expressed chemotaxis and apoptosis regulator)
- PAQR9 (progestin and adipoQ receptor family member 9)
- TRGV5 (T cell receptor gamma variable 5)
- INPP4B (inositol polyphosphate-4-phosphatase type II B)
- SCN3B (sodium voltage-gated channel beta subunit 3)
- CST4 (cystatin S)
